Gene set: SCN9A knockdown 96h HCC515
Species: Homo sapiens
Database: Enrichr library L1000 Kinase and GPCR Perturbations
Set type: genes differentially expressed after knockdown, knockout, mutation or overexpression of the named gene
Resource: https://clue.io/

Up-regulated or higher (300):
RPS15, ICAM4, CTSE, CDC6, SCUBE2, CDK11A, NFIX, SERPINA6, ZNF268, KCNK13, IFT27, ERAP1, HTR1A, PAXBP1, KDSR, SLC1A6, CCDC92, PTCH1, ANGPT4, ELOA, SARDH, CAVIN1, DRAM1, LIG3, GMEB1,
ACVR1B, MOS, H1-3, OR7A17, CAP2, N4BP2L2-IT2, MGC12488, TNFRSF8, TEKT2, SLC43A3, MAP3K20, NPY4R, OTOF, LRAT, TULP1, CEP63, HCG4, PCDHGA11, BICD2, OR3A1, MTUS2, NDUFV2, XCR1, KIN, SHMT1,
SETDB1, RGS12, FGD6, RABAC1, FUBP1, H4C1, ABCB1, EFHC2, IDH2, FAM107A, SORBS1, AKAP13, ALDH3B2, IGF2-AS, H1-1, AIRIM, SZT2, MYCNOS, C22orf46P, ACSM1, CD68, PCDHGA8, TRIM31, ZP2, MICALL2,
KRT33A, GRIA4, TIMP3, DNAJB14, PATJ, TBX1, SEC24B, MARK3, TMEM131L, ZNF136, LAMA2, SRP72, PARP11, LGALS13, LARP1, VASP, PLEKHA2, DICER1, PCDHGA3, BICDL1, HTR2C, DONSON, NLGN1, PPARD, HOXD13,
PDCD6IP, MPC2, N4BP3, CTNS, TNFRSF21, COL17A1, MSI1, SRM, BAZ1A, HHLA2, TLR8, ZNF180, ASPA, HNF4G, SLC29A2, DNAJC22, CHMP2B, SLC27A3, DUSP7, FRMD4B, CYP7B1, CHORDC1, PLEKHA6, JPH3, TLL2,
DDHD2, CRYBB2P1, EEF1AKMT3, LOC92249, TSPAN4, TMEM50B, SUN1, NRG1, TUBGCP3, CPA1, NECTIN1, NEUROG3, ABCE1, MCM3AP-AS1, TRAF5, GADD45GIP1, CHRNB3, EXOC6B, NPY6RP, INSIG1, MAML3, NEURL1, TXNRD3, TNNT2, SSH3,
ZCCHC4, ZNF430, PIWIL2, DMD, WDR41, ZNF354A, MCHR1, NME5, ARCN1, G3BP1, ASMTL-AS1, RAP1B, MGAT5, UNC119B, TFCP2L1, TCIRG1, GAS1, DKFZP434C153, MAPK4, GRM3, ALOXE3, NOX3, SIM1, PYGO1, RNPEP,
PHC3, RFX1, MPRIP, FOXD2, HTR7, AHNAK2, PHF20L1, MYRF, CCNF, SLC25A42, SH2B2, ARHGAP10, CELA2A, TSR1, HOXA6, PSG7, ZNF480, MYO19, ZNF205-AS1, RNF6, SEPHS1, AKAP5, ZBTB44, SPAG11A, GPR135,
MAGEB1, RAPSN, CMAS, DOK2, LINC01711, KCNJ13, DOCK1, KRT33B, POU4F2, PDE6G, PLK2, CRYGA, PRM1, MYH8, SNX19, SEC14L3, PLEKHS1, CELSR1, POU3F1, PQBP1, PTGDR, TCAF1, CNTRL, BARX2, FNBP1,
ANKLE2, FGF4, GABRA4, SCRG1, TRANK1, FAM86C1P, ARHGEF11, RASSF4, TRAPPC3, RNF115, AMPD3, ZNF234, LPAR1, HCRTR2, PLXNB3, PNMA2, PNPLA3, SLITRK3, KMT2A, TF, SC5D, EXOSC10, ATG3, LRRC3, CELA3B,
LAMA5, PILRB, LOC100287483, ABHD6, PILRA, ATP1A3, CDH4, OR2H1, SLC43A1, ABL2, LSM7, CYB5R3, FGF22, ARSL, SLC18A3, DSC3, SUV39H2, AGPAT4, NUP42, ANAPC10, ANAPC13, TAS2R3, EIF4A1, JMJD6, LINC03124,
PPIL6, GRIN2D, SETD2, YBX1, CD151, CDC25B, SLC17A4, TACC1, SMG6, ZNF442, H3-4, XPC, TMA16, KLF12, MRPS12, PI15, FOXD1, DNAI7, PRDM13, MARF1, CHRND, C2CD3, NPHP4, MSC, SLC6A11

Down-regulated or lower (300):
ABCB9, ABCC8, ABO, ACOT7, ADAM20, ADM, ADRB2, AIPL1, ALG8, ANKFY1, AOC4P, APBA1, APOL5, ARFGAP1, ARFRP1, ARHGEF6, ARMH3, ARVCF, ASIC4, ASNSD1, ATG7, ATP2A3, ATP6V0C, AVP, BET1L,
BNIP1, BRAF, BTAF1, C3orf36, CACNA1F, CACNA1I, CALB1, CALR, CAMK2A, CAMKV, CAPN2, CAPZB, CARD8, CAVIN2, CCNB1, CD6, CD63, CD93, CDC42EP4, CDK5, CEACAM3, CEACAM4, CEMP1, CENPM, CHRNE,
CHST11, CIRSR, CNOT6, CNOT9, COQ8A, CORO7, COX10, CPLX2, CRABP1, CSRP1, CTLA4, CYTH3, DAB1, DCAF17, DCAF8, DCTN2, DDI2, DDX47, DENND1B, DET1, DGKE, DHRS3, DNASE1L2, DND1, DOHH,
DRD2, DSCAM, DTX3, DUS1L, EDA, EDC4, EDRF1, EFCAB14, EFCAB6, EIF2AK2, EMC1, EPAS1, ESYT1, ETV6, EXOC7, F2, FAM131B, FAM89B, FARSA, FBXO28, FLOT1, FOXP3, FOXRED2, FUT5, GABRA1,
GEMIN7, GGT5, GHSR, GJA8, GOLGA1, GP1BB, GTF3C3, GTPBP2, H2BC3, HAND2, HIF1A, HOOK2, HOXD3, HP1BP3, HSPB6, ICAM3, IDS, IFNA21, IL18RAP, JOSD1, KAT6B, KCNA2, KCNQ1DN, KCNS1, KHDC4,
KIR2DL2, KIR2DS1, KRT19P2, KRT38, KYAT1, LAG3, LBX1, LFNG, LIM2, LINC00115, LMO1, LMTK2, LONRF3, LTA, LYPD1, LZTR1, MADCAM1, MAGOH2P, MAN1B1, MAP3K10, MAP4K2, MAPK11, MAPK8, MARK4, MID1IP1,
MID2, MLN, MLYCD, MMP25, MMS19, MRPS18A, MRPS18C, MS4A1, MSH3, MYCBP, MYH9, MYL10, MYOD1, MZF1, NCKIPSD, NCR3, NDUFA13, NENF, NEUROD2, NEUROD4, NEUROD6, NPEPL1, NPPA, NRP1, NSG2,
NUMA1, NYX, OAZ1, OAZ3, OGFOD2, OR2S2, OR52A1, P2RX6, PALB2, PATZ1, PCDHA2, PCDHB1, PCIF1, PDC, PFDN6, PFN1, PGPEP1, PHF24, PHLDA1, PHOX2A, PHTF2, PIK3R2, PISD, PKD2L1, PKD2L2,
PLAUR, PLCL1, PLEKHA5, POFUT1, POM121L9P, PPFIA2, PPP2R5D, PPP3CB, PRORP, PRRG3, PRRG4, PRX, PSCA, PSMD2, PTCH2, PTPRS, QSER1, RAB26, RAB3GAP2, RAD17, RALY, RAPGEF3, RASSF8, RERE, RGR,
RGS20, ROBO4, RPAIN, RPS3, RTEL1, RTL8C, RUNX2, S1PR1, SCAMP5, SCAND2P, SCN8A, SCRN3, SEMA4F, SEMG2, SENP5, SFTPD, SGK2, SH3GLB2, SIX5, SLC35C1, SLC35G2, SLC35H1, SLC38A1, SLC38A12, SLC66A1,
SNPH, SNRNP35, SNX13, SOX2, SP1, SPATA2, SPIN2A, SPP1, SPTLC1, SRD5A1, SRPX2, SRR, ST3GAL1, ST3GAL2, TAF4, TAS2R4, TBX4, TCF3, TCP10L, TEX261, THRA, TIMELESS, TMPRSS4, TMUB2, TNR,
TOP3A, TPSD1, TRAPPC13, TRIM15, TRIP12, TTC13, TTTY15, UBE2M, UBXN1, UCN, VSIG10, WDR25, WDR55, WNT10B, WRAP53, ZBTB22, ZBTB32, ZER1, ZFHX2, ZFPL1, ZMYM3, ZNF24, ZNF277, ZNF286A, ZSWIM1
